Organism: Homo sapiens
Source: Harmonizome dataset NIBR DRUG-seq U2OS MoA Box Gene Expression Profiles
Set type: drug perturbation
Association: gene-drug perturbation associations by differential expression of gene following drug perturbation
Measurement: gene expression by RNA-seq

Increased expression (28):
PPDPF, GNG5, STOML2, EEF1A1, POLR2F, RPS11, PGP, GSTP1, MYL2, TNNT1, SNU13, RPS16, MMP14, PRRX2, CD59, MORF4L2, NDUFA11, SNRPD2, FAU, BCAR1, PITX1, COX7C, RPL15, COX8A, RPS7,
RPL37A, APRT, MYL6

Decreased expression (24):
CUTA, TPI1, LRSAM1, ELAVL1, RND3, PTPRN, RHOC, CNIH4, TBC1D20, HEXD, ZC3H7B, WFS1, ZNF207, POTEF, BCAP31, ESS2, PHKG2, CHST10, RPS21, SF3B1, TTC9C, ACTG1, EIF3L, GPRC5C

Set: BF-96-PY22_0.01uM
Dose=0.01uM, trans-N-(1-Acetyl-2,3-dihydro-1H-indol-6-yl)-N-(1-benzyl-piperidin-4-yl)-3-phenyl-acrylamide (Novartis, 6011884)
Link: https://pubchem.ncbi.nlm.nih.gov/compound/6011884
